Organism: Homo sapiens
Source: Enrichr library Sciplex Drug Perturbation Signatures 2025
Set type: genes differentially expressed after treatment with a drug or compound
Resource: https://jaspar.elixir.no/

Up-regulated or higher (497):
AAGAB ABCC1 ABL1 ABTB3 ADCY6 ADD1 ADD2 ADGRG6 AFAP1 AFF1 AFG2A AGO2 AGPAT4 AK1 AKAP13 AKR1B10 AKR1C2 ALDH1A1 ALG13 ANKIB1 ANKRD11 ANKRD13C ANKRD28 ANLN ANO10
ANXA1 ANXA11 ANXA2 ANXA4 AP1G1 AP1S3 AP2A2 AREG ARHGAP11B ARHGAP35 ARPC2 ASPM ASXL2 ATG7 ATP1B3 ATP5MC1 ATXN1 ATXN7L1 B4GALT5 BAZ1B BCAS3 BCL2L1 BCL9L BICD1 BIN3
BLM BMP6 BRCA1 BRD4 BRIP1 CADM2 CALM1 CAMK2G CAPZB CARHSP1 CC2D1A CCDC138 CCDC47 CCDC6 CD44 CDC25C CDCA2 CDK5RAP2 CDK6 CDKAL1 CEACAM6 CEBPZ CENPK CENPP CEP112
CEP128 CEP350 CEP89 CERS6 CHCHD3 CHD6 CHD9 CHST11 CKAP4 CLASP1 CLASP2 CLIC4 CLTC CNOT10 COL5A2 COMMD10 COPB1 COQ8B COX4I1 COX8A CPLX2 CPNE4 CPT1A CREBBP CRTC3
CSDE1 CUL3 CXXC1 CYB5B CYRIB DCBLD2 DCLK2 DEPDC1B DFFA DHDDS DIAPH1 DIAPH2 DIAPH3 DLG1 DNAJC1 DNAJC7 DNM2 DNMBP DOCK1 DOCK10 DPP8 DTD1 E2F8 ECPAS EEA1
EHMT1 EIF3B EIF4G2 EIF5AL1 EIPR1 EML6 EMP2 ENO1 EP400 ERCC2 ESF1 EXOC4 EXOC5 EZR FADS2 FAM222B FANCA FANCI FARP2 FBH1 FBXO11 FBXO43 FCHO2 FGD4 FIRRM
FLNA FLNB FMN2 FNDC3B FOSL1 FOXJ3 FOXRED2 FRAS1 FTL GABRB3 GAPDH GEN1 GIPC1 GIT2 GLG1 GMCL1 GNA12 GNAS GNB1 GNGT1 GNPDA1 GPHN GPX2 GRB2 GRIN2B
GRWD1 GTF2F1 GTF2IRD1 GTF3C1 GTPBP4 HACD3 HADHA HCFC1 HDLBP HECTD4 HECW1 HELLS HIPK2 HJURP HNRNPA2B1 HNRNPD HNRNPR HSD17B12 HSP90AA1 HSP90AB1 HSP90B1 HSPD1 HTATIP2 IFT54 IGF1R
IGF2BP1 IGF2BP3 INTS7 IPO5 IQCB1 IREB2 IRF2BPL ITCH ITGAV ITGB1 ITPA ITSN2 JAK1 KANSL3 KAT6A KAT6B KCTD1 KDELR1 KHDC1 KIF14 KIF2C KLHL15 KMT2A KNOP1 KRT18
KRT8 LARGE1 LARP1 LBR LDLRAD3 LIN52 LMBR1 LMNA LMTK2 LRBA LRCH3 LRRC58 LRRFIP1 LTBP3 LYRM2 LYRM4 MAML3 MAP3K20 MAP4 MAP7 MARCHF7 MAST2 MAZ MBOAT2 MCM4
MED13 METTL15 METTL16 MGAT5 MGME1 MGST1 MMS22L MORC4 MPHOSPH9 MRTFB MSRB3 MTCH2 MYLK MYO19 MYO1E MYO5C MYO9B MZF1 NAA25 NCAPD2 NCEH1 NCKAP1 NCOA1 NCOA3 NCOR2
NDC1 NDC80 NDUFAF6 NEDD4L NF1 NFIA NFX1 NHSL3 NRCAM NSD2 NSFL1C NTRK3 NUAK2 NUBP2 NUP210 NUP62 NUSAP1 OAS3 ORC5 OSBPL10 OXA1L PAFAH1B2 PAK4 PANK3 PARPBP
PBRM1 PBX1 PBX3 PCCA PCM1 PCSK7 PDE3A PDE4D PDE8A PFN1 PIF1 PKM PLCE1 PLEKHA8 POLA1 POLK POLR1A POLR2A POLR2E POTEF PPCDC PPP2R5E PRAG1 PRC1 PRELID2
PRIM2 PRKDC PRPF4 PRPF40A PRR11 PRR14L PRRC2C PSMA4 PSMD11 PTBP2 PTGES2 PTK2 PTP4A2 PUM1 PUM3 PUS7 RAB11FIP1 RABEPK RABL6 RAD18 RAD21 RAD51B RAP1GDS1 RBL1 RBM47
RHEB RHOT1 RNASE12 RNFT2 RNGTT RNPS1 RORA RPL23A RPL29 RPL31 RPL34 RPL37A RPL38 RPLP0 RPLP1 RPRD1A RPRD1B RPS2 RRBP1 RSRC2 S100A6 SCAMP1 SCARB1 SCD SDAD1
SEC16A SEL1L3 SENP6 SEPTIN9 SERBP1 SERPINA2 SERTAD2 SET SETX SFPQ SFT2D2 SFXN1 SH3D19 SIK3 SLC25A12 SLC2A6 SLC38A1 SLC39A6 SLC3A2 SLC6A6 SLC7A11 SMAD6 SMG1 SMIM44 SMOX
SMYD3 SOAT2 SOS2 SPICE1 SPIDR SQLE SREBF1 SRGAP2 SRGAP2B SRPK1 SRRT ST3GAL2 ST3GAL3 ST3GAL5 STIL STK39 STRBP STRN3 SUCLG2 TACC1 TADA2A TAF15 TAF2 TAF3 TASOR2
TAX1BP1 TBK1 TCF7L2 TEAD1 TES TET1 TFAP2A TFCP2 TGOLN2 THADA TKT TLK1 TLN1 TM2D1 TMEM167A TMEM51 TMEM63A TMPO TMSB10 TNPO1 TNRC18 TNRC6A TOP2A TPI1 TPM3
TPX2 TRAPPC9 TRIM24 TRIP11 TRRAP TTL TUBA1A TUBA1B TYW1B U2SURP UBA2 UBASH3B UBE2D2 UBE2M UBE2O UBE3C UBR4 UBXN2A USP15 USP37 UTP20 UTRN VAC14 VOPP1 WAPL
WDFY1 WDHD1 WDR36 WDR43 WDR62 WWTR1 XPR1 XRCC2 XRN2 YBX1 YWHAB ZBTB44 ZC3HAV1 ZFHX3 ZKSCAN1 ZMYND8 ZNF260 ZNF407 ZNF43 ZNF557 ZNF586 ZNRF3

Down-regulated or lower (499):
LGR4, SERPINE1, WDR44, STK24, VSIG10, NIPBL, PALS1, RSRC1, HIBADH, ATOSA, RASA2, PERP, LLGL2, REV3L, CNOT2, SOCS5, AGFG1, GOLM1, PTPRG, HECTD1, CUL1, NFAT5, CAPNS1, PPA2, EIF2AK2,
PTPRF, REPS1, MLXIP, GPCPD1, GALNT1, BRD3, TRIOBP, FGFR1, ERC2, SPATS2L, IWS1, TNFSF15, RABEP2, RPS19, CNOT1, RUSC2, UGGT2, MUC5AC, ROBO1, GCC2, PCMTD1, TPM1, GAPVD1, SLC25A2, MTHFD1L,
PRPF3, TPM4, OSGIN2, ARHGEF28, KCNT2, DARS1, FOXK2, GRAMD1A, PHTF2, TPR, GSR, ZNF331, RPS11, DDB2, EPS8, ATP2B1, ARL15, DDOST, CDK13, RICTOR, MAGI2, TAOK3, SLC35B4, SYAP1, SBF2,
ALDH3A1, METTL8, HNRNPC, EML4, DIP2B, ARID2, NOP58, DST, PHF21A, HP1BP3, ZNF438, PTPRK, MYADM, PAPSS2, PARP4, PCDHB16, AKR1C3, HSPA4, TOP6BL, HACD1, ARIH1, FRYL, KRT81, PCNX2, SLC7A5,
SLC20A2, TMED10, FRMD3, EPAS1, PTPRA, PLA2G4A, NFE2L2, LATS1, EPC1, SKP1, SH3RF1, TFPI, VWA8, NINL, SYTL2, RNF215, PARD3B, MNAT1, TMEM230, OSBPL8, ZCCHC8, CLASRP, SEZ6L2, EIF4G1, CP,
LRRK1, FOXN2, IGF2BP2, METAP2, TACC2, MON2, PDLIM5, BRAF, SIPA1L3, SLC22A3, ANKRD44, CAMK1D, CACNA1D, IL6ST, BMPR2, INTS2, CLU, CHGB, LITAF, IQGAP1, KLHL20, DNAJB14, FUBP3, PTP4A1, LIMCH1,
TCP11L1, ERRFI1, TIMP1, DIP2C, CCNL1, GOLM2, USP9X, SPTLC2, TASOR, ATE1, ZBTB20, TBC1D8, BCL7A, RBM39, RCOR1, GOLPH3L, IGFBP3, ADAM10, PAN3, ZNF518A, TTC28, RAB1A, BTRC, TJP1, ZSWIM7,
EFNA5, BRWD1, MYO10, KDM2A, RPS7, CLSTN1, PCED1B, ARHGAP5, PIKFYVE, LAMB1, SEMA4B, COBL, ARF4, PLD3, EEIG1, FBXL17, WSB1, LPGAT1, PTPN4, UNK, AKT3, TM4SF20, EAPP, MTUS1, PKN1,
COA1, MUC5B, CNTN1, CAPN2, HUWE1, RALGAPA2, GMDS, PTBP3, ITGA2, PPP6R1, BMPR1A, ENSA, HLCS, TRIM37, LRP6, BAIAP2L1, CD2AP, YWHAZ, DENND4C, MAP1B, EPRS1, PAFAH1B1, B4GALT1, TMOD3, GRB14,
TRAP1, MAVS, GLB1, CHD1, TENT2, ERMP1, CTDSPL2, RILPL1, USP54, TNS3, KDM7A, PAPPA, LMO7, MYO18A, ABCC3, RPS6KA3, USP53, RBM6, SHANK2, MARK3, NBEA, ZFP36L1, RAB3B, BRD10, LOC112694756,
AGAP1, KIFC3, SLC38A9, CSNK2A2, ABTB2, FN1, DAPK1, THRB, NEDD4, HIP1, ELMO1, RPL4, LARP4B, ARID4B, SPAG9, RIN2, HGD, ZFAND6, AKR1B1, CTNNA1, DNAAF9, SMURF1, CCDC14, CD63, RAB6A,
UBAP2, XPO7, OGA, SQSTM1, WRN, CNTNAP3B, RPTOR, ZCCHC7, CYP20A1, APP, RPL28, TRPM7, GATAD2B, CEMIP2, TCF12, LTBR, PRKD2, PMEPA1, PRPF8, ADD3, UBE2E2, WDFY3, CNTNAP3, MYRF, KDM6A,
SMAD3, ANK3, PHF20, NRG1, LRP10, MAP2K2, SSH1, CBFA2T2, CCT4, POFUT3, TOR1AIP2, TMEM87B, EGFL7, TXN2, AFF4, WNK1, NUP160, MBNL1, RNF213, PLEKHH2, TMC7, NAP1L1, MPP3, NIPSNAP2, DENND5B,
PSME4, GGNBP2, CBR1, FAM133B, RPAP2, RAD9A, SDF2, CELF1, JUP, NQO1, SCN9A, SLC38A2, PARVA, TRIP4, STRN, ETF1, SLC23A1, ZNF33B, NIN, ACTG1, PIAS1, MYOF, RAP1B, TTC7A, DPY19L1,
TRIO, MTMR3, MPRIP, ABCC4, KDM5A, FHIT, ZSWIM6, MEGF9, SYNE2, FLOT2, CHD8, MDM2, GPATCH8, ATP6V0E1, ERP29, ARHGAP26, SIRT7, TNFRSF10B, C5, BABAM2, CSGALNACT1, TUBB, FGA, EDF1, FBXO17,
ATP9A, CDK19, CHORDC1, STIM1, TSC22D1, NUAK1, DCAF7, PTGR1, CTNND1, ANTXR1, ELL2, PICALM, PDIA4, RC3H2, VPS53, UBR2, TXNRD1, NDUFAB1, CASTOR2, EXT1, HM13, BCAS1, PHKA2, RASSF3, MYO6,
BMPR1B, GPC6, ITGA3, KPNB1, RPS12, KLF13, CSTPP1, SLC36A4, ABCC2, ATAD2B, ADGRA3, BICRAL, MTFMT, EXOC6, GFPT1, NFKB1, NF2, FAM219A, DGLUCY, ASPH, PHGDH, MUSK, FBXO42, CLNS1A, TMEM131,
RHPN2, NT5C2, USP6NL, GALNT11, MCU, ACYP2, UBE2H, FBXL20, COG7, RERE, KYNU, GDE1, CDC42SE2, PIK3C2A, RBPMS, CAMK2D, TM9SF4, TOP3A, PCDH9, PPP1R21, ERC1, GLIS3, NUFIP2, PRKCSH, LTBP4,
TTC27, BOD1L1, DGUOK, SMC5, UBN2, MPZ, HERC2, TRPC1, TP53, MACROD2, RSL24D1, PLEKHA5, SESTD1, MAML2, NCOR1, ZSWIM5, MYO15B, DENND4A, CLIP1, CTBP2, CRK, LIPH, TMTC2, SLC35D2, CCNYL1,
TPCN1, YWHAQ, YAP1, FAM135A, DSG2, BTBD9, POGZ, CYSTM1, WWC3, OPHN1, RAP1GAP2, PACS1, NPLOC4, ATP2A2, WWP1, KCNK1, DIS3L, OTUD7B, DUSP4, THSD7A, STX8, PHACTR4, CRIM1, ARFGEF2

Set: A549 PD98059 10UM 24H
